Organism: Homo sapiens
Source: Harmonizome dataset LINCS L1000 CMAP Signatures of Differentially Expressed Genes for Small Molecules
Set type: small molecule perturbation
Association: gene-small molecule associations by differential expression of gene following small molecule perturbation
Measurement: gene expression by L1000 assay

Increased expression (39):
- 1060P11.3
- ABCB6 (ATP binding cassette subfamily B member 6 (LAN blood group))
- ABCC3 (ATP binding cassette subfamily C member 3)
- ABCC4 (ATP binding cassette subfamily C member 4 (PEL blood group))
- ABHD4 (abhydrolase domain containing 4, N-acyl phospholipase B)
- ADD3 (adducin 3)
- AKR1B10 (aldo-keto reductase family 1 member B10)
- AKR1C1 (aldo-keto reductase family 1 member C1)
- AKR1C2 (aldo-keto reductase family 1 member C2)
- AKR1C3 (aldo-keto reductase family 1 member C3)
- ALDH3A1 (aldehyde dehydrogenase 3 family member A1)
- CBR3 (carbonyl reductase 3)
- CDH11 (cadherin 11)
- CLNS1A (chloride nucleotide-sensitive channel 1A)
- COMP (cartilage oligomeric matrix protein)
- DEFB1 (defensin beta 1)
- DKK1 (dickkopf Wnt signaling pathway inhibitor 1)
- EIF5A (eukaryotic translation initiation factor 5A)
- FOSL1 (FOS like 1, AP-1 transcription factor subunit)
- GPX2 (glutathione peroxidase 2)
- HMOX1 (heme oxygenase 1)
- HSPA1A (heat shock protein family A (Hsp70) member 1A)
- HSPA6 (heat shock protein family A (Hsp70) member 6)
- HTATIP2 (HIV-1 Tat interactive protein 2)
- NQO1 (NAD(P)H quinone dehydrogenase 1)
- NTRK2 (neurotrophic receptor tyrosine kinase 2)
- PIR (pirin)
- PLPP3 (phospholipid phosphatase 3)
- PTGES (prostaglandin E synthase)
- PTX3 (pentraxin 3)
- RAP1GAP (RAP1 GTPase activating protein)
- RPL37A (ribosomal protein L37a)
- SLC7A11 (solute carrier family 7 member 11)
- SMAD3 (SMAD family member 3)
- TALDO1 (transaldolase 1)
- TM4SF1 (transmembrane 4 L six family member 1)
- TSKU (tsukushi, small leucine rich proteoglycan)
- TXN (thioredoxin)
- UCHL1 (ubiquitin C-terminal hydrolase L1)

Decreased expression (33):
A2M, ADH1B, AMIGO2, BCHE, C7, CCL5, CD36, CD8A, CDH3, DMXL2, EPB41L3, GNAS, GNLY, GPNMB, GZMA, HLA-DQA1, HLA-DQB1, MAGEA3, MAGEA6, MTA1, NPIPB3, PDLIM3, PFKFB3, PRF1, PRSS8,
PTGER4, PXDN, RFTN1, SCD, SLC2A5, TMEM176B, TSPAN5, VDAC1

Gene set: BRD-K39345836_-666_MCF7_6.0_h_10.0_um
